# CPC007 A375 24H-ncgc00183216-01-10.0

Organism: Homo sapiens
Source: Enrichr library LINCS L1000 Chem Pert
Set type: genes differentially expressed after treatment with a drug or compound
Resource: https://clue.io/

Up-regulated or higher (36):
HAVCR1, DYRK2, MOCS2, IFT81, PRKCI, POU4F3, CSK, BMP15, GALR2, ASB8, COPZ2, KAZN, HCCS, PLIN3, GJB3, ZNF329, PTPN22, PIGF, CBFA2T2, ARPC4, CALY, DUSP6, DTNA, PDLIM4, SPAG1,
HIC2, ARFRP1, KCNMA1, CEP76, CLCNKB, DR1, JPT2, SLC27A3, XK, FOXG1, AMDHD2

Down-regulated or lower (46):
- ABHD2 (abhydrolase domain containing 2, acylglycerol lipase)
- ACTL7A (actin like 7A)
- ALDH4A1 (aldehyde dehydrogenase 4 family member A1)
- ANO1 (anoctamin 1)
- ANO2 (anoctamin 2)
- ASGR2 (asialoglycoprotein receptor 2)
- ASIC3 (acid sensing ion channel subunit 3)
- ATP6V0E1 (ATPase H+ transporting V0 subunit e1)
- ATXN7L1 (ataxin 7 like 1)
- BMP7 (bone morphogenetic protein 7)
- CCDC25 (coiled-coil domain containing 25)
- CCDC40 (coiled-coil domain 40 molecular ruler complex subunit)
- CCT8L2 (chaperonin containing TCP1 subunit 8 like 2)
- CCZ1 (CCZ1 vacuolar protein trafficking and biogenesis associated)
- CHRNA4 (cholinergic receptor nicotinic alpha 4 subunit)
- CLBA1 (clathrin binding box of aftiphilin containing 1)
- CLCA2 (chloride channel accessory 2)
- CLINT1 (clathrin interactor 1)
- DDX5 (DEAD-box helicase 5)
- DHRS12 (dehydrogenase/reductase 12)
- EFHD1 (EF-hand domain family member D1)
- ERC2 (ELKS/RAB6-interacting/CAST family member 2)
- ESR1 (estrogen receptor 1)
- FAM53B (family with sequence similarity 53 member B)
- FOLH1 (folate hydrolase 1)
- GM2A (ganglioside GM2 activator)
- H3C11 (H3 clustered histone 11)
- IGFBP1 (insulin like growth factor binding protein 1)
- IL21R (interleukin 21 receptor)
- ITSN1 (intersectin 1)
- NQO2 (N-ribosyldihydronicotinamide:quinone dehydrogenase 2)
- PLXDC1 (plexin domain containing 1)
- PLXNA1 (plexin A1)
- PPP1R14B (protein phosphatase 1 regulatory inhibitor subunit 14B)
- PRX (periaxin)
- RFX1 (regulatory factor X1)
- RGS5 (regulator of G protein signaling 5)
- RPL18 (ribosomal protein L18)
- SERPINB13 (serpin family B member 13)
- SIKE1 (suppressor of IKBKE 1)
- SLC22A1 (solute carrier family 22 member 1)
- SOX11 (SRY-box transcription factor 11)
- SRC (SRC proto-oncogene, non-receptor tyrosine kinase)
- SSTR3 (somatostatin receptor 3)
- TRAM2 (translocation associated membrane protein 2)
- WASF3 (WASP family member 3)
